MAPK12
Homo sapiens, CM4AI KOLF21J CRISPRi Gene Perturbation Atlas, Harmonizome

Up-regulated genes (249):
ABCC11, ACSBG2, ADRA1B, AHCYL2, ANK2, ANKEF1, AP3S1, AQP7, ARGFX, ARHGEF9, ARL14EP, ARPP21, ATP13A4, AVPR1B, BMP3, BRDT, C1QL2, C1QTNF9, C2CD4B, CACNG3, CAMK2A, CAPN9, CASQ1, CBLN3, CCDC170,
CCER1, CCT6A, CD38, CDKN2A, CGB7, CHIC1, CHRNB2, CHRND, CKM, CLEC16A, CLNK, CLYBL, CMTM2, CNR2, COL17A1, COL9A1, COMMD4, CREB1, CRYGN, CSAG3, CSF1R, CSNK1G2, CSTA, CXCL14, CXCL16,
CXorf65, CYP27B1, CYP2E1, CYP46A1, CZIB, DBH, DCXR, DES, DNAJC22, DPPA3, DUSP23, DYDC1, DYNLRB2, EBF2, EBI3, EEF1A1, ELOVL1, ENDOG, ENOX2, ENTPD3, ERMARD, FAM167A, FAM177B, FEM1A, FFAR4,
FITM1, FKBP11, FLRT3, FNBP4, FOXD1, FZD5, GALNT6, GBA3, GBP6, GIP, GJD2, GLYATL1B, GMNC, GNA15, GNLY, GOPC, GPR17, GPR61, GSTM5, GUCY2D, GYG1, H2AC6, H4C5, HDAC9, HIGD1B,
HLA-DQA1, HPGDS, HR, HS3ST6, HSD17B13, HSPB9, HSPE1, IFI16, IGIP, IL17REL, INTS11, IP6K3, IQCE, JAK3, JAML, KCNC2, KCTD4, KLHL35, KLLN, LAMP5, LBX2, LHX1, LIPJ, LKAAEAR1, LRRC24,
LRRC38, LRRC71, LRRIQ4, LYVE1, MAG, MAGIX, MAIP1, MAPKBP1, MFSD6L, MIEF2, MRPL39, MRPS7, MSMP, MYH13, MYOM2, MYPN, NBEA, NDUFA12, NKX2-5, NME3, NRG4, NUPR1, NWD1, OR2A1, OR2AG2,
OR51I2, OR52E8, OVOL3, P2RX2, P2RY12, PAX3, PCDHGA7, PCDHGB4, PEBP4, PEX26, PGLYRP2, PHLDA3, PITPNC1, PITRM1, PLET1, PLVAP, POF1B, POU5F1, PPP1R27, PRB2, PRDM16, PRM1, PRSS21, PSMA6, PTPN6,
RAD21L1, RANBP3L, RASA4B, RASGRP2, RBBP5, RCOR3, RIPOR1, RNASEH2C, RP1, RPL12, RPL8, RPN2, RSPH9, RSPO3, RTN4RL1, RUFY4, S100A5, SAA2, SCN1B, SCRT2, SEPTIN12, SERPINA9, SERPINB4, SETD3, SH2D4A,
SLC10A6, SLC14A1, SLC22A13, SLC22A7, SLC2A13, SLC38A3, SLC4A1, SLC9B1, SNRPB, SPACA1, SPATA25, SPATA31H1, SPEM1, SRD5A2, SRXN1, SS18L2, STAP1, SYT5, TAF9B, TBC1D30, TDP1, TDRD9, TGM1, THTPA, TIMM8A,
TMC8, TMEM184A, TMEM204, TMEM40, TMPRSS4, TNS4, TPPP3, TRAT1, TRIM29, TRPM5, TSPAN32, TTC22, TUBA4B, VAT1, VAV1, VAV2, WEE2, ZC2HC1B, ZCCHC12, ZDHHC15, ZNF467, ZNF674, ZNF778, ZNF831
